# fulvestrant-5235

Organism: Homo sapiens
Source: Harmonizome dataset CMAP Signatures of Differentially Expressed Genes for Small Molecules
Set type: small molecule perturbation
Association: gene-small molecule associations by differential expression of gene following small molecule perturbation
Measurement: gene expression by microarray

Increased expression (99):
AAK1, ABCA1, ACOT11, ADAM2, ADGRG1, AFF1, ALDH2, ANP32A, APC, APOC1, APOLD1, ASPH, BAX, BCAS1, BGLAP, BICDL1, BIN1, BRF1, BTG2, C4BPA, CCNG2, CD48, CD52, CLGN, CTIF,
CTNS, DOCK10, EGFL7, EPB41L2, EPM2A, ERC2-IT1, EXOC7, FKBP10, FLJ22184, FUT6, GLYR1, GNAT2, GPER1, GPR37, H1-3, HCAR3, HIRA, HMGCS1, HMOX1, ID1, IL1R1, KCNJ3, KCNS1, KIFC1, LGALS8,
LIMCH1, LMNB1, MBD2, MET, MUC5AC, MXD4, NIPAL2, NLRX1, NME5, NPM3, NTRK2, ODAD2, ONECUT1, PBX2, PCDH7, PCDHGA10, PHC3, PIP5K1A, PLCG1, PLIN2, PLPPR2, PPP1R3C, PTK6, PXN, RAB6A,
RAD23B, SLC31A2, SLC39A1, SLC5A3, SLC7A8, SMG7, SOS2, SRRM2, ST6GAL1, SUGP1, TGFB2, THAP3, TMEM53, TNKS2, TRIM15, TSNAXIP1, TSPAN7, TTC9, TUBA3C, VAMP5, WSB1, XDH, ZBTB6, ZNF532

Decreased expression (98):
- ACTL8 (actin like 8)
- ACTN4 (actinin alpha 4)
- AEN (apoptosis enhancing nuclease)
- AIRIM (AFG2 interacting ribosome maturation factor)
- AKAP12 (A-kinase anchoring protein 12)
- ALKBH4 (alkB homolog 4, lysine demethylase)
- APBB3 (amyloid beta precursor protein binding family B member 3)
- ARHGEF26 (Rho guanine nucleotide exchange factor 26)
- ASB13 (ankyrin repeat and SOCS box containing 13)
- ATP8B2 (ATPase phospholipid transporting 8B2)
- CA11 (carbonic anhydrase 11 (inactive))
- CA12 (carbonic anhydrase 12)
- CBFA2T3 (CBFA2/RUNX1 partner transcriptional co-repressor 3)
- CCNT1 (cyclin T1)
- CDC42EP2 (CDC42 effector protein 2)
- CENPO (centromere protein O)
- CHST10 (carbohydrate sulfotransferase 10)
- COA7 (cytochrome c oxidase assembly factor 7)
- CUEDC1 (CUE domain containing 1)
- CXCL12 (C-X-C motif chemokine ligand 12)
- DTL (denticleless E3 ubiquitin protein ligase adapter)
- DVL1 (dishevelled segment polarity protein 1)
- EGR3 (early growth response 3)
- ENO2 (enolase 2)
- FAM186A (family with sequence similarity 186 member A)
- FHL2 (four and a half LIM domains 2)
- FOXC1 (forkhead box C1)
- GAB2 (GRB2 associated binding protein 2)
- GATA4 (GATA binding protein 4)
- GCHFR (GTP cyclohydrolase I feedback regulator)
- GJA1 (gap junction protein alpha 1)
- GSTM2 (glutathione S-transferase mu 2)
- HSPB8 (heat shock protein family B (small) member 8)
- IER3 (immediate early response 3)
- IGFBP4 (insulin like growth factor binding protein 4)
- ISYNA1 (inositol-3-phosphate synthase 1)
- ITGA2 (integrin subunit alpha 2)
- JRKL (JRK like)
- KAT2A (lysine acetyltransferase 2A)
- KCNF1 (potassium voltage-gated channel modifier subfamily F member 1)
- KLF10 (KLF transcription factor 10)
- KPTN (kaptin, actin binding protein)
- KRI1 (KRI1 homolog)
- LAMB3 (laminin subunit beta 3)
- LHX6 (LIM homeobox 6)
- LRP5L (LDL receptor related protein 5 like (pseudogene))
- MAP3K14 (mitogen-activated protein kinase kinase kinase 14)
- MATK (megakaryocyte-associated tyrosine kinase)
- MECR (mitochondrial trans-2-enoyl-CoA reductase)
- METTL8 (methyltransferase 8, tRNA N3-cytidine)
- MPPED2 (metallophosphoesterase domain containing 2)
- MTNAP1 (mitochondrial nucleoid associated protein 1)
- MYBL1 (MYB proto-oncogene like 1)
- NOP2 (NOP2 nucleolar protein)
- NPY1R (neuropeptide Y receptor Y1)
- NRGN (neurogranin)
- P3H4 (prolyl 3-hydroxylase family member 4 (inactive))
- PDZK1 (PDZ domain containing 1)
- POLR1HASP (POLR1H antisense, pseudogene)
- POLR3D (RNA polymerase III subunit D)
- PWP2 (PWP2 small subunit processome component)
- QPCTL (glutaminyl-peptide cyclotransferase like)
- RAD54L2 (RAD54 like 2)
- RAI14 (retinoic acid induced 14)
- RAPGEFL1 (Rap guanine nucleotide exchange factor like 1)
- RASGRP1 (RAS guanyl releasing protein 1)
- RBBP8 (RB binding protein 8, endonuclease)
- RBL1 (RB transcriptional corepressor like 1)
- RGS19 (regulator of G protein signaling 19)
- RHBDF2 (rhomboid 5 homolog 2)
- RHOBTB1 (Rho related BTB domain containing 1)
- RHPN1-AS1 (RHPN1 antisense RNA 1)
- RIBC2 (RIB43A domain with coiled-coils 2)
- RNF123 (ring finger protein 123)
- RPL23AP32 (ribosomal protein L23a pseudogene 32)
- RRP1 (ribosomal RNA processing 1)
- RRP9 (ribosomal RNA processing 9, U3 small nucleolar RNA binding protein)
- RRS1 (regulator of ribosome synthesis 1)
- SGK1 (serum/glucocorticoid regulated kinase 1)
- SIAH2 (siah E3 ubiquitin protein ligase 2)
- SLC12A9 (solute carrier family 12 member 9)
- SLC6A14 (solute carrier family 6 member 14)
- STARD13 (StAR related lipid transfer domain containing 13)
- STC2 (stanniocalcin 2)
- SULT2B1 (sulfotransferase family 2B member 1)
- TBC1D17 (TBC1 domain family member 17)
- THRAP3 (thyroid hormone receptor associated protein 3)
- TMA16 (translation machinery associated 16 homolog)
- TMEM120B (transmembrane protein 120B)
- TMPRSS3 (transmembrane serine protease 3)
- TSKU (tsukushi, small leucine rich proteoglycan)
- TWNK (twinkle mtDNA helicase)
- URB2 (URB2 ribosome biogenesis homolog)
- VCPIP1 (valosin containing protein interacting protein 1)
- VPS33A (VPS33A core subunit of CORVET and HOPS complexes)
- XRCC2 (X-ray repair cross complementing 2)
- ZBTB22 (zinc finger and BTB domain containing 22)
- ZNF239 (zinc finger protein 239)
